Gene list: Mechanisms Resistance Immunogenic Cytotoxicity GSE100828 1
Species: Homo sapiens
Database: Enrichr library RNAseq Automatic GEO Signatures Human
Study: GSE100828
Set type: genes differentially expressed between conditions of a GEO RNA-seq study

Up-regulated or higher (250):
A2M, A4GALT, ABCA5, ABHD17B, AC005488.11, AC105052.1, ACKR3, ADAD2, ADGRL3, AHCYL2, AL078584.1, ALDH1A1, AMY2B, ANKRD35, AP000344.4, APCDD1, APOD, APOE, ARHGAP20, ARID5B, ASAP3, ATOH8, ATP13A4, ATP13A5, ATP6V1B1,
B3GNT2, BCAM, BCL11A, BCL6, BEGAIN, BMF, BMP5, BOC, CABLES1, CACNA1D, CALCOCO1, CASZ1, CBFA2T2, CDC42EP4, CDH12, CDH18, CDH6, CEL, CH17-39B16.5, CHN2, CLDN19, CLDN3, CMAHP, CNTN1, COL14A1,
COL21A1, COL4A3, COL4A4, COL4A5, COL4A6, COL9A3, COMP, CPE, CPED1, CRISPLD1, CRYAB, CTNND2, CTSF, CYP26A1, CYP2W1, DAPL1, DBP, DEPTOR, DIPK2A, DIRAS1, DLK2, DLX5, DNMT3A, DOCK4, EDAR,
ELAPOR1, ELF5, ELFN1, ELN, EMB, ENO1P4, ENTREP1, EPHA5, EPHA6, EPHA7, EPHB3, ESRRG, FEZF1, FOXD4L3, FOXN3, FRAT2, FREM2, GABRG1, GJA1, GMCL1, GPR37, GPRC5B, GREB1L, H3C6, HAPLN1,
HBP1, HLA-DRB4, HR, HRK, HS3ST5, HS6ST1, HTRA1, ICAM4, ICAM5, ID1, ID3, IFITM2, IGFBP2, INPP5J, IRF2BPL, JAKMIP2, JMY, KCNH4, KCNJ8, KCNN1, KLHDC8A, KLHL24, KRT15, LARGE2, LBH,
LMO4, LRRC7, MAP2, MAP3K5, MFAP4, MIMS2, MMP20, MPPED2, MRC2, MSLN, MTRNR2L1, MTRNR2L12, MTRNR2L4, MTRNR2L8, MTSS2, MXD4, MXI1, MYH14, MYOM2, NAALAD2, NCAM2, NDST4, NEBL, NEUROG1, NFATC1,
NFIX, NIPSNAP3A, NOTUM, NOXA1, NR3C2, PALM, PAN2, PBX1, PBXIP1, PCMTD2, PDCD4, PELI2, PI15, PIK3IP1, PLA2G6, PLCB4, PLGLB2, PLPPR1, POF1B, POU2AF1, POU2AF3, PPFIBP2, PRDM6, PRKX, PROS1,
PRSS12, PTPN13, PTPRZ1, RAB26, RAB3B, RBL2, RDH10, REEP2, RHBDL1, RHOBTB3, RORB, RP11-119J18.1, RP11-123K3.4, RP11-1280N14.3, RPL23AP24, RPL32P29, RPRM, RUNX1T1, SACK1E, SAMD11, SCD5, SCGB1A1, SCNN1A, SELENOP, SERPINF1,
SESN3, SIGLEC11, SIGLEC16, SLC25A29, SLC25A48, SLC26A7, SLC4A8, SLC60A1, SMIM10L2A, SNTA1, SPARC, SPTSSB, SREBF1, ST6GALNAC1, ST6GALNAC2, STON1, STXBP5L, SYDE2, TBX1, TCEA3, TCP11L2, TGFB3, TMCC2, TMT1A, TMTC1,
TNFSF10, TOM1L2, TP53INP1, TP53INP2, TRAPPC6A, TRIL, TRIM45, TSC22D3, TSPOAP1, TSSK2, TTC28, UACA, VAV3, VIPR1, VTCN1, WHRN, WNT11, WNT16, WNT6, YPEL3, ZBTB7C, ZDHHC8BP, ZNF362, ZNF436, ZNF703

Down-regulated or lower (249):
AATF, ABCG2, ACTB, ACTN1, ADA, ADAM19, ADAM8, ADAMTS1, ADGRF1, ADORA2B, AEN, AFAP1L1, AFAP1L2, AHSA1, ALYREF, ANXA3, ANXA8, ANXA8L1, ARB2BP, ARID3B, ARPC1A, ARPC1B, ATIC, AZGP1, BAG2,
BCAR1, BCL2A1, BDKRB2, BIN1, BMAL2, BOP1, CACYBP, CAPG, CAPN2, CAVIN1, CAVIN3, CCIN, CCNE2, CD274, CD276, CD3D, CDA, CDC25A, CDC6, CDCP1, CENPW, CGAS, CHST11, CLMP, CLN6,
CLTB, CLU, COL1A1, COL8A2, COTL1, COXFA4L3, CREG2, CSF3, CXCL5, DAPP1, DARS2, DCAF13, DDX56, DKK1, DPP9, DSCC1, DYSF, ECI2, EFHD2, EHD4, EMP3, ENO1P1, EREG, ETS1, F2RL1,
FBN1, FGF1, FKBP4, FLNB, FLNC, FSCN1, FUCA2, FYB1, G0S2, GBP1, GLIPR1, GLIPR2, GNL3, GPAT3, GPR39, GPR87, HACL1, HAS2, HCG4, HHLA1, HMGA2, HNRNPA1P33, HSP90AA1, HSP90AB1, HSPA8,
HSPD1, HSPE1, HTR7, IGF2BP1, IGFN1, IL11, IL27RA, IL32, IL4I1, IL4R, IL7R, IPO5, ISG15, ITGA5, KCNN3, KISS1, KMO, KRT7, L3HYPDH, LACTB, LAMC2, LCK, LCP1, LGALS1, LIMS2,
LRRC59, LUM, MCM10, ME1, MICAL2, MRGPRF, MROH6, MRPL18, MRTO4, MSC, MTFR2, MYH15, MYH9, MYO1B, NAV3, NDUFB9, NES, NFKB1, NOP2, NRIP3, NT5E, OLR1, PARP12, PDCD1LG2, PDCD5,
PDGFB, PFN1, PIK3CD, PKIB, PLAUR, PLEC, PLEK2, PNO1, POMP, POP7, PPIF, PSMA2, PSMD6, PTGES, PTHLH, PTPN22, PTPRE, PUM3, PYCR3, RANBP1, RASGRF1, RASL10B, RELB, RHBDF2, ROS1,
RP11-134E15.2, RP11-255H23.2, RP11-525E9.1, RPL23AP47, RPS6KA4, RRP12, RRP9, SACK1A, SACS, SAMD9L, SEMA7A, SERPINB9, SH2B3, SH2D5, SHANK3, SIGLEC15, SLC16A9, SLC25A32, SLC35G2, SLC39A8, SLC43A2, SLC43A3, SLC52A2, SMS, SOAT1,
SOX7, SPHK1, SPOCD1, SQOR, SRM, SRPX, SSB, STC1, STEAP1, STEAP1B, SURF2, TAP2, TCOF1, TCP1, TDRD5, TFPI2, TLR6, TMCC3, TMEFF1, TMEM171, TMEM265, TMSB10, TNC, TNFRSF9, TNIK,
TOMM40, TONSL, TRABD2A, TRAF3, TRIM16, TRIM16L, TRPV2, TSPAN15, TTC27, TUBA1C, TUBB3, TUBB4B, TXNRD1, UBXN10, UCHL3, VCAN, VGLL2, WNT10B, WNT7A, XDH, YKT6, ZBED2, ZCCHC24, ZYX
